Set: Perturb_2470_KD_BRCA1_SRP367511
Species: Homo sapiens
Database: Harmonizome dataset PerturbAtlas Signatures of Differentially Expressed Genes for Gene Perturbations
Description: KD perturbation targeting BRCA1 in breast cancer cell MCF-7 cell line (Study accession: SRP367511) (PerturbAtlas)
Set type: gene perturbation
Association: gene-gene perturbation associations by differential expression of gene A following perturbation of gene B
Measurement: gene expression by RNA-seq

Increased expression (100):
KLK11 SYTL4 ELAPOR1 ANO7 SCUBE2 SFXN2 CXCL12 SLC26A2 CA2 CBX5 AGR2 PLK2 AGR3 UGT2B15 ACO1 SMIM14 ABHD2 SCIN ADAMTS9 ATL3 RAMP3 CLSTN2 EEF1A1 MYBL1 SGK3
ADI1 CPD FREM2 MPPED2 C9orf152 BRI3BP ZMAT3 GOLM1 C1orf226 RPL22 ELOVL2 PGR FGFR4 TFF3 RPS3A DHFR DEPTOR NPY1R RPLP0 SPDEF GAN SLC9A2 SNRPD3 XBP1 SLC24A3
TMEM164 CAPN9 RRM2 BCAS1 SYCP2 PLCB4 GABPB1 NUCKS1 ADCY1 RPL9 EIF3L FGG ISOC1 HIPK3 RPSA PRKAR2A SPTLC3 CREB3L4 PARVA CYP1B1 CYP1A1 TPT1 CEP15 FBP1 SLC38A1
C5orf24 RPL7 TAF9B KLF2 STMN1 NUDT15 ABCD3 RPS6 SOX3 TSPAN1 NIPAL2 TMX4 TTC39A SLC35D1 SOCS2 ID4 ANLN ABCA12 G3BP1 LPCAT1 GNA14 GPD1L SH3BGRL RPL21 ENPP1

Decreased expression (100):
ICAM1, TNFAIP2, DTX3L, CIMAP1B, PML, CCL5, IFI44L, SERPINE1, ISG20, TRIM14, DHX58, TNFAIP3, CA9, UBA7, PFKFB3, PFKFB4, VEGFA, MYO1C, LGALS9, CDK18, MX2, PARP14, PARP12, PARP10, KREMEN2,
CCN5, IFIT1, IRF1, IRF7, PLEKHA4, IFNL2, IFNL3, PMP22, BST2, KLHDC7B, GBP1, IFIT2, IFIT3, IFIT5, XAF1, IFITM1, PARP9, EIF2AK2, PLAUR, TRANK1, OAS1, OAS2, OASL, DDX60L, STAT2,
ITGA5, HERC5, HERC6, SHFL, LRP1, SAMD9, ENO2, NFKB2, TRIM56, CXCR4, IFI44, USP18, TYMP, IFI35, OGFR, PSMB9, PSMB8, TAP1, TAP2, LIF, LAMB3, HLA-B, HLA-A, HLA-F, TNF,
DDX60, SP100, HLA-C, CMPK2, APOL1, LAMP3, MAPK8IP2, ABCD1, ANGPTL4, RIGI, EGLN3, BATF2, TRIM21, IFIH1, NLRC5, UBE2L6, IGFBP3, HILPDA, PLSCR1, RND1, SAMHD1, REC8, ZNFX1, UNC93B1, LOXL2
